# GSE57871 6 V 9 VORINOSTAT HUMAN

Organism: Homo sapiens
Source: Enrichr library RummaGEO DrugPerturbations 2025
Set type: genes differentially expressed after treatment with a drug or compound
Resource: https://rummageo.com/

Up-regulated or higher (1071):
ABAT, ABCB1, ABHD10, ABHD17A, ABLIM2, ABLIM3, ABTB1, ABTB3, ACAA1, ACADSB, ACAP3, ACBD3, ACBD4, ACBD7, ACER2, ACHE, ACO1, ACOT7, ACSL3, ACSS2, ACTG1, ACVR1C, ADAMTS7, ADARB1, ADD3,
ADGRA2, ADGRB2, ADPRM, AFAP1, AFAP1L2, AFMID, AGFG1, AGPAT1, AGTPBP1, AHCYL2, AIF1L, AKR7A2, ALDH4A1, ALDH6A1, AMDHD2, AMOT, ANKRD35, ANKRD49, ANKS6, ANKZF1, ANO10, ANO9, ANTKMT, AP2A1, APAF1,
APBB1, APH1B, APLN, APLP2, APMAP, AQP3, AREG, ARG2, ARHGAP18, ARHGAP19, ARHGAP26, ARHGAP35, ARHGAP9, ARHGEF3, ARID5A, ARID5B, ARL15, ARL3, ARL4C, ARMH4, ARRB2, ARRDC4, ASAP3, ASMTL, ASPHD2,
ASS1, ATG4C, ATP1A3, ATP2A3, ATP6AP2, ATP6V1D, ATP7A, ATP7B, ATXN7L3B, AXIN2, B3GAT3, BAIAP3, BCAS3, BCAS4, BCKDK, BCL2, BCL6, BDNF, BLM, BLVRA, BMAL1, BMERB1, BMF, BMP8A, BMP8B,
BNIP3L, BORCS6, BRD3OS, BSPRY, BUB1, C1GALT1, C1orf21, C1orf35, C1QL1, C2CD4D, C2orf69, C3orf18, C4orf46, C6orf89, CABLES2, CACNA1G, CACNA1H, CACNA2D1, CACUL1, CADM4, CALCOCO1, CALM1, CALU, CAMK1D, CAMK2N2,
CAMTA1, CAPN5, CAPNS2, CARHSP1, CARMIL1, CARMIL3, CASZ1, CBR4, CBX1, CBX2, CBX7, CBY1, CCAR2, CCDC110, CCDC142, CCDC177, CCDC3, CCDC80, CCDC82, CCDC85B, CCDC85C, CCDC88A, CCM2L, CCN3, CCNG2,
CCNYL1, CD164L2, CD24, CD47, CD82, CDC25C, CDC50A, CDK18, CDK5, CDK6, CDK9, CDKN1C, CDKN2D, CDON, CECR2, CELSR2, CEMIP2, CEND1, CENPB, CENPW, CEP131, CEP41, CEP44, CEP55, CEP95,
CFAP20, CFH, CGGBP1, CGN, CHEK2, CHMP1B, CHPF, CHRM4, CHST11, CHST13, CHSY3, CITED2, CITED4, CKB, CLEC16A, CLIC4, CLIP2, CLSTN3, CLTCL1, CMTM6, CNN1, CNNM2, CNPY4, CNTNAP2, COBL,
COG2, COL5A3, COMMD3-BMI1, CORO1C, CORO2A, COX5B, CPED1, CPM, CPNE4, CPSF1, CRABP2, CRAT, CREG2, CRIP2, CRIPT, CRLF1, CRTAC1, CRYL1, CRYM, CSKMT, CSNK1G2, CSPG4, CSRP2, CTIF, CTNNB1,
CTNNBIP1, CTSV, CTTNBP2NL, CXADR, CXXC5, CYB5A, CYB5B, CYB5R5, CYFIP2, CYP27B1, CYP2U1, CYTH3, DAAM1, DAG1, DBN1, DCAF11, DCPH1, DCST2, DCTN1, DCTN3, DCXR, DDAH1, DDAH2, DEPTOR, DGAT1,
DHRS2, DHTKD1, DIABLO, DIPK1B, DISP2, DKK1, DLGAP4, DLGAP5, DLL4, DLX4, DNAAF8, DNAAF9, DNAJB5, DNAJC1, DNAJC14, DNAJC6, DNAL4, DNM3, DOCK4, DPM3, DPYSL2, DPYSL5, DRC10, DTX4, DVL2,
DYNLT2B, DZIP3, E2F1, ECE1, ECI2, EDA, EEFSEC, EEIG2, EEPD1, EFNB2, EFR3B, EHBP1L1, EID1, EIF4EBP2, ELL3, EMD, ENHO, ENO2, ENPP1, ENPP2, ENTPD2, EPAS1, EPB41L1, EPB41L2, EPHA1,
EPHA4, EPHA8, EPHB2, EPHB6, EPN1, EPPK1, ERGIC1, ESAM, ESCO2, ESPN, ETHE1, EVI5L, EXOC6B, EXT1, F11R, F2R, FA2H, FAHD1, FAM107B, FAM117A, FAM131C, FAM168A, FAM171A2, FAM171B, FAM220A,
FAM222A, FAM229B, FAM50B, FAM89B, FANCB, FAT4, FBH1, FBXL20, FBXL6, FBXO16, FBXO3, FGFBP3, FGFR2, FGFR3, FGFR4, FIG4, FKBP5, FKBP7, FMN1, FMNL3, FN1, FNBP1, FNDC10, FOCAD, FOXO3,
FOXO6, FUCA1, FYN, FYTTD1, FZD1, FZD4, FZR1, G3BP2, GABRD, GALK1, GALM, GALNT10, GALNT2, GALT, GAMT, GATA6, GBA2, GCA, GCH1, GCHFR, GDF11, GDPD1, GET1, GGA1, GIT1,
GJA3, GK, GKAP1, GLCE, GLI1, GLIPR2, GLYAT, GM2A, GMCL1, GMNN, GMPR, GNAI2, GNAZ, GNB1L, GNG4, GNG7, GNS, GPC2, GPC4, GPD1L, GPR155, GPR173, GPRIN1, GPS1, GPS2,
GPSM2, GPT2, GRAMD1C, GRB14, GRID2IP, GRK5, GRTP1, GSTM2, GTF2E1, GTF2E2, GVQW3, GXYLT2, H1-0, H1-10, H2AJ, H2AX, H2BC12, H2BC21, HABP4, HAPLN1, HBA2, HCFC1R1, HDAC11, HDAC5, HDGFL2,
HEBP1, HECA, HEG1, HELZ2, HEMK2, HES2, HES6, HEXIM2, HID1, HINFP, HIVEP3, HLA-A, HLTF, HMG20B, HOGA1, HOXB13, HOXD8, HPCAL4, HPS3, HS1BP3, HSDL1, HSP90AA1, HSPA12A, HYCC1, IFNGR1,
IFT43, IFT52, IFT57, IFT70A, IFT80, IGSF3, IGSF8, IL17RD, IMPA2, INAFM1, INAFM2, ING1, INPP5F, INSIG1, INSIG2, INTS8, ISCA2, ITGA1, ITGA7, ITM2C, ITPR2, JARID2, JRKL, JUND, JUP,
KANK2, KAT2B, KATNB1, KCNH3, KCNMB4, KCNN4, KCNQ1, KCNQ2, KCNS3, KCTD17, KDM1B, KDM3A, KDM5B, KDSR, KHDRBS3, KIAA0513, KIAA0930, KIF12, KIF13B, KIF18A, KIF20B, KIF21B, KIF26A, KIFAP3, KIFC2,
KLC3, KLF13, KLHL24, KLHL4, KLHL8, KLHL9, KNDC1, KREMEN1, KREMEN2, KRT19, KRT8, LAMP3, LANCL1, LAPTM4A, LARGE1, LARP6, LCA5, LENG8, LGR4, LHX4, LIFR, LITAF, LIX1L, LLGL1, LMTK3,
LOXL2, LPAR3, LRIG1, LRRC1, LRRC20, LRRC49, LSM14B, LTA4H, MAD2L2, MAGED4, MAGEF1, MAN1A1, MANBA, MAP1LC3B, MAP3K13, MAPK8IP1, MAPK8IP2, MAPKBP1, MAPT, MARCKS, MARCKSL1, MARK2, MARK4, MAST3, MATN2,
MBOAT2, MBTD1, MC1R, MC4R, MCAM, MCRIP1, MED12L, MEGF9, MEIS2, MEIS3, METAP1, METAP2, METRN, METTL23, MEX3D, MFHAS1, MGAT4A, MIPEP, MLEC, MLF1, MLLT3, MLXIPL, MMD, MMP10, MMP15,
MMP24OS, MMUT, MOB3B, MORC4, MOSPD1, MOSPD3, MPC1, MPC2, MPG, MPND, MPP7, MRC2, MRPL41, MT1F, MT1X, MT2A, MTCL3, MTRES1, MTSS1, MTSS2, MTURN, MUC3B, MVB12A, MXD3, MXD4,
MXI1, MYBL1, MYH10, MYO1D, MYORG, NANOS1, NATD1, NBEAL1, NBEAL2, NCAM1, NCBP2, NCOA3, NDNF, NDRG3, NDUFB10, NDUFV1, NEBL, NEDD4L, NEIL2, NEK2, NEO1, NEURL1B, NFE2L3, NFIL3, NGFR,
NIPA1, NISCH, NKD2, NKX6-1, NME7, NOVA2, NPC2, NPHP1, NPTN, NPTXR, NR6A1, NRARP, NRBF2, NRGN, NRP1, NSUN6, NUDT18, NUDT6, NXN, NXPH4, OAZ2, OBSL1, OCEL1, OCRL, ODF2,
OGA, OPTN, ORAI2, OS9, OSBPL6, OSBPL7, OTULINL, OXLD1, P2RY2, P3H1, PABIR2, PABIR3, PABPC1L, PACSIN2, PAG1, PAIP2B, PALD1, PALM2AKAP2, PAPSS1, PAQR3, PAQR4, PARM1, PBX1, PBXIP1, PCCA,
PCDH1, PCDHGA1, PCYOX1L, PDE2A, PDE5A, PDE6D, PDIA4, PDK2, PDK3, PDXP, PDZD2, PDZD7, PDZD8, PEBP1, PECR, PEG10, PELI2, PFKL, PGM2, PGRMC2, PHLPP1, PIAS1, PIGF, PIGQ, PIK3C2B,
PIK3R2, PINK1, PITPNM1, PIWIL2, PJA1, PJA2, PKD1, PKP2, PLCB3, PLCD1, PLCD3, PLCG1, PLCL2, PLEKHA7, PLEKHA8, PLEKHH2, PLS1, PLXNB2, PNPLA2, POLI, PPARD, PPDPF, PPL, PPM1J, PPM1N,
PPP1R12C, PPP1R14C, PPP1R21, PPP2R5A, PPP2R5C, PRADC1, PRAF2, PRAG1, PRCP, PREX1, PRKAR2B, PRKCA, PRKCH, PRPH2, PRPS2, PRR13, PRSS12, PRSS23, PRXL2A, PSKH1, PSMB9, PSMD13, PTGR1, PTK2B, PTMA,
PTPN6, PTPRA, PTPRS, PTPRU, PURB, PXK, PXYLP1, PYGO2, RAB11FIP4, RAB13, RAB26, RAB31, RAB37, RAB3A, RAB6A, RAB6B, RAB8B, RAD17, RADX, RALGAPA2, RALGPS1, RALGPS2, RAP1B, RAP2A, RAP2B,
RASAL1, RASD2, RASL11B, RASSF4, RBM20, RCBTB1, RECQL4, REEP1, REEP2, REEP6, RELL1, REPS2, RFLNB, RFX2, RGS2, RHOA, RHOU, RIMS3, RMND1, RMND5A, RNF128, RNF152, RNF166, RNF19A, RNF20,
RNF215, RNF38, RNF5, RNGTT, RPS6KA2, RPS6KA5, RRAS, RTL10, RTL8A, RTL8C, RTN2, RTN4R, RUNDC3A, SAC3D1, SACS, SAMD1, SAMHD1, SAMTOR, SAP30, SAPCD2, SARAF, SASH1, SATB1, SAXO6, SBK1,
SCAND1, SCARA5, SCD5, SCG2, SCGB1D1, SCN9A, SCRN2, SEMA3C, SEMA3F, SEMA4F, SEMA4G, SEMA6A, SEMA6B, SEPHS2, SEPTIN3, SEPTIN4, SEPTIN6, SERPINE2, SESN3, SETD3, SFI1, SFR1, SGO2, SGPP2, SGTB,
SH3BP4, SH3GL3, SH3GLB2, SH3PXD2A, SH3PXD2B, SH3RF2, SHB, SHFL, SHROOM2, SIAE, SIK2, SIN3A, SIPA1, SIPA1L2, SIRT4, SKI, SKIDA1, SLC12A2, SLC16A10, SLC17A7, SLC22A31, SLC25A1, SLC25A10, SLC25A23, SLC25A4,
SLC25A42, SLC26A2, SLC27A1, SLC2A3, SLC2A4, SLC30A9, SLC33A2, SLC35B2, SLC37A4, SLC38A1, SLC44A1, SLC45A1, SLC4A8, SLC60A2, SLC68A1, SLC7A8, SMARCA2, SNAI3, SNAP29, SNAP47, SNN, SNPH, SNTA1, SNX1, SORBS1,
SORT1, SOX4, SOX8, SP4, SPATA2L, SPATA7, SPECC1, SPICE1, SPIRE2, SPPL2A, SPSB3, SREBF1, SRGAP2, SRPK2, SSBP2, SSBP3, SSX2IP, ST14, ST3GAL5, ST6GALNAC3, STAM2, STARD8, STAU2, STC1, STIM1,
STIM2, STK17B, STMN3, STRBP, STRIP2, STUB1, STX7, STXBP1, STYX, SUN1, SUSD2, SUSD3, SYAP1, SYBU, SYNGR1, SYT1, SYT17, SYT7, SYTL2, TAC4, TADA3, TAF10, TAF6, TAF7, TANC1,
TBC1D1, TBC1D16, TBC1D2, TBC1D7, TBC1D8, TBCC, TBPL1, TC2N, TCF7, TCFL5, TES, TESK2, TFDP2, TGIF2, THEM6, THRA, TIAM2, TIMP2, TINAGL1, TINCR, TJP3, TLE1, TLE2, TM7SF2, TMC6,
TMCC2, TMEM121, TMEM139, TMEM151A, TMEM203, TMEM50B, TMEM59L, TMEM63B, TMEM63C, TMEM86A, TMOD2, TMSB15B, TNFAIP8, TNIK, TNNI3, TNS4, TOM1L2, TP53I11, TPP2, TPPP, TRAPPC6A, TRAPPC9, TRIB2, TRIM15, TRIM2,
TRIM9, TSC22D2, TSEN34, TSEN54, TSLIG2, TSPAN13, TSPAN7, TTC21A, TTYH3, TUBA1A, TUBB4A, TUBGCP6, TUFM, TULP3, TWSG1, TXNDC16, UBALD2, UBE2L6, UBLCP1, UBTD2, UBXN11, UHRF1, UNC5A, UNC5B, UNC93B1,
USP37, USP39, UTP3, VAT1L, VGF, VGLL3, VIPR1, VKORC1, VPS37B, VPS39, VPS4B, VSNL1, WASHC5, WDR48, WDTC1, WIPI1, WNT16, WNT7B, WRNIP1, XPR1, YPEL3, ZBTB18, ZBTB42, ZC3H10, ZC4H2,
ZCCHC12, ZCCHC14, ZCCHC24, ZFAND6, ZMAT3, ZMAT5, ZMIZ2, ZNF143, ZNF185, ZNF260, ZNF367, ZNF385A, ZNF483, ZNF516, ZNF554, ZNF608, ZNF687, ZNF697, ZNF766, ZSCAN2, ZSCAN21

Down-regulated or lower (1315):
AASDHPPT, ABCB6, ABCC2, ABCC4, ABCD1, ABCE1, ABCF1, ABCF2, ABHD16A, ABHD4, ABHD5, ABRAXAS2, ACADVL, ACBD5, ACER3, ACIN1, ACO2, ACOT13, ACTN4, ACTR2, ACTR3, ACYP2, ADAM9, ADCY7, ADCY8,
ADGRE5, ADI1, ADPGK, ADPRHL1, ADSL, ADSS2, ADTRP, AEN, AFG1L, AGPAT3, AGPAT5, AHSA1, AIFM2, AK2, AK4, AKT1S1, AKT2, ALAS1, ALG1, ALG14, ALG3, ALG5, ALG8, ALKBH3, ALYREF,
ANAPC13, ANGEL2, ANKEF1, ANKRD40, ANKRD52, ANO1, ANP32B, ANP32E, ANXA2, ANXA3, ANXA7, AP1S1, AP4B1, AP4S1, AP5M1, APOBEC3C, APOL2, APOOL, ARFGAP2, ARHGAP1, ARHGEF2, ARID1B, ARL2BP, ARL5A, ARL8A,
ARMC6, ARMC7, ARMC8, ARPC2, ARPP19, ASAH2B, ASCC3, ASNS, ASXL1, ATAD1, ATAD3B, ATE1, ATF5, ATF7, ATG7, ATIC, ATL3, ATN1, ATP2A2, ATP2C1, ATXN10, ATXN2L, ATXN7L2, AUP1, AVEN,
AVL9, B3GALNT1, B4GALNT1, B4GALT2, B4GALT3, B4GALT5, BABAM1, BAG2, BAG3, BANF1, BCAR3, BCL2L13, BCL2L2, BCLAF1, BECN1, BEND3, BID, BLMH, BLOC1S2, BLVRB, BNIP1, BOD1, BORCS7, BPNT2, BRF2,
BSDC1, BTBD1, BTBD6, BTG2, BYSL, C1orf174, C1QBP, CACYBP, CALHM2, CANX, CAPN15, CAPN2, CAPNS1, CAPZA1, CAPZB, CARD16, CARD8, CARNMT1, CASP3, CASP7, CASP8, CAV1, CBR3, CC2D1B, CC2D2A,
CCDC137, CCDC22, CCDC32, CCDC43, CCDC47, CCDC50, CCDC86, CCNC, CCND1, CCNG1, CCNY, CCT3, CCT4, CCT5, CCT6A, CD55, CD63, CDC123, CDC16, CDC23, CDC27, CDC42SE1, CDK8, CDV3, CENPN,
CERS2, CFAP73, CFLAR, CHCHD4, CHD1, CHMP2B, CHRAC1, CHURC1-FNTB, CIAPIN1, CIZ1, CKAP4, CLDND1, CLIC1, CLINT1, CLIP1, CLN6, CLN8, CLNS1A, CLPB, CLPP, CMPK1, CMTR2, CNDP2, CNN2, COA6,
COA7, COG7, COIL, COMMD2, COMMD7, COMT, COPG1, COPS2, COPS3, COPZ1, COX10, COX20, CPNE2, CPNE8, CPPED1, CPSF2, CRACR2A, CRLF3, CRTAP, CRY2, CSDE1, CSE1L, CSGALNACT1, CSK, CSNK1A1,
CSNK1D, CSNK2A2, CSTB, CTBP1, CTDNEP1, CTHRC1, CTPS1, CTSD, CTSL, CTSZ, CUL1, CUL4A, CXCL16, CXXC1, CYB561, CYB5D2, CYBRD1, CYP20A1, CYP4F11, CYP51A1, CYREN, DARS2, DAXX, DAZAP1, DCAF12,
DCAF17, DCLRE1A, DCP1A, DCPS, DCTD, DCTN2, DCTN5, DDIT3, DDR1, DDRGK1, DDX1, DDX27, DDX3X, DDX47, DDX51, DDX52, DDX54, DDX56, DDX6, DELE1, DERA, DERL1, DGKG, DHRS4, DHX30,
DHX34, DHX35, DIAPH1, DIMT1, DIP2C, DKC1, DMKN, DNAJA1, DNAJA2, DNAJB14, DNAJC11, DNAJC2, DNAJC5, DNAJC7, DNTTIP2, DOCK7, DOHH, DOLPP1, DPEP3, DPF2, DPH2, DPH3, DPH5, DPP3, DPP9,
DRC8, DSC3, DSTN, DUS3L, DUSP14, DUSP2, DUSP3, E2F4, E2F5, EAF1, EARS2, ECHDC1, ECPAS, ECSIT, EED, EEF1A2, EEF1AKMT3, EEIG1, EI24, EIF1, EIF2A, EIF2AK2, EIF2AK4, EIF2S2, EIF3J,
EIF4A1, EIF4E, EIF4G1, EIF4G2, EIF5, EIF6, ELAC2, ELF4, ELOVL1, EMB, EMC1, EMC7, EMP3, ENO1, EPC1, EPC2, EPCAM, EPHA2, EPHX4, EPN3, ERCC8, ERGIC2, ERLEC1, ERLIN1, ERVMER34-1,
ETF1, ETS2, EXOC5, F12, F3, FAF2, FAIM, FAM120A, FAM177A1, FAM216A, FAM217B, FAM219A, FAM241B, FANCL, FASN, FASTKD2, FBXL3, FBXO22, FBXO30, FBXO6, FBXO7, FCF1, FDX2, FERMT1, FHIP2A,
FHL2, FIZ1, FKRP, FLII, FOSL1, FTH1, FTL, FUCA2, FZD6, G2E3, G6PC3, GABARAPL1, GAPDH, GAR1, GARS1, GART, GBE1, GCLM, GCNT3, GDNF, GEMIN4, GFER, GFM1, GGNBP2, GHITM,
GINS3, GJB3, GLMN, GLRX3, GMFB, GNG11, GNPDA1, GOLGA1, GOSR1, GPAT2, GPAT3, GPATCH2L, GPATCH3, GPATCH4, GPN1, GRAMD1B, GRID1, GRK2, GSK3A, GSR, GSTP1, GTF2H1, GTF2I, GTF3A, GTF3C3,
GTF3C6, GTPBP6, GULP1, GYG1, HACD3, HDAC7, HDGF, HEATR1, HECTD1, HECW1, HIPK3, HM13, HMBS, HMGA2, HNRNPL, HNRNPR, HNRNPU, HOXA9, HOXB7, HOXB8, HPS6, HRNR, HS6ST2, HSBP1L1, HSCB,
HSD17B12, HSD17B4, HSF1, HSPA9, HSPB8, HSPD1, HSPE1, HSPE1-MOB4, HTATIP2, HUS1, IARS1, IBTK, ICOSLG, IDE, IFNAR1, IFNGR2, IFRD1, IFRD2, IGFBP6, IL15RA, IL32, ILF3, IMMT, IMP4, IMPDH1,
ING5, INTS10, INTS6, IPO11, IPO7, IRAK1, IREB2, IRX4, ISY1-RAB43, ITFG1, ITGB5, ITGBL1, ITPKB, ITPKC, IVNS1ABP, JADE2, JKAMP, JOSD1, JOSD2, JPT2, KANSL1, KANSL2, KARS1, KAT2A, KAT5,
KBTBD2, KCMF1, KCNK3, KCTD15, KCTD20, KCTD9, KDM2A, KEAP1, KIAA0319, KIAA1191, KIAA1217, KIF21A, KIRREL1, KLF10, KLHL21, KLHL42, KLK6, KMT5A, KPNB1, KRR1, KRT7, KRT80, KRTAP11-1, KRTCAP3, L3MBTL2,
LAD1, LAMA2, LAMB3, LAMC2, LANCL2, LARP4, LARS1, LDLR, LEPROTL1, LETM1, LETM2, LGALS8, LIF, LIPH, LMNA, LMNB1, LMNB2, LMNTD2, LPAR2, LRFN4, LRP10, LRP12, LRP8, LRRC41, LRRFIP2,
LRSAM1, LTAP1, LTBR, MAFG, MAIP1, MAK16, MALL, MAN2A2, MANBAL, MANEAL, MAP2K7, MAP3K2, MAP3K20, MAPK13, MAPK6, MAPKAP1, MAPKAPK3, MAPRE1, MARCHF8, MARVELD2, MARVELD3, MAZ, MBD4, MCFD2, MCPH1,
MCRS1, MCUR1, MDFI, MDFIC, MDM2, MEAK7, MED13, MED16, MEMO1, MEPCE, MESD, MEST, METAP1D, METTL1, METTL16, MFSD12, MGST2, MIER2, MKKS, MKRN2, MLKL, MLXIPL, MMP14, MOB1A, MORF4L1,
MPDU1, MPHOSPH10, MPHOSPH6, MPZL2, MROH6, MRPL11, MRPL15, MRPL19, MRPL3, MRPL35, MRPL41, MRPL49, MRPL9, MRPS15, MRPS18B, MRPS22, MRPS27, MRPS30, MRPS35, MRPS5, MRPS7, MRTO4, MSANTD3, MSN, MTA2,
MTA3, MTBP, MTCH2, MTDH, MTHFD1L, MTIF2, MTMR1, MTMR2, MTMR9, MTREX, MTRR, MTX1, MTX3, MVP, MYBBP1A, MYD88, MYL6, MYO19, MYO1E, MYOF, NAA20, NAA25, NAA35, NAA50, NAA60,
NAAA, NABP1, NACC2, NAGPA, NAP1L1, NAT10, NAT8, NCBP3, NCDN, NCKAP1, NCLN, NCS1, NCSTN, NDC1, NDEL1, NDUFB4, NDUFS2, NDUFS3, NELFCD, NFE2L1, NFE2L2, NFKB1, NFKBIA, NFKBIB, NFU1,
NFYC, NGLY1, NGRN, NHSL3, NIP7, NIPSNAP3A, NIT2, NLE1, NLN, NLRP2, NMD3, NME1, NMI, NMT1, NOB1, NOL10, NOL11, NOP16, NOP58, NPEPL1, NPRL3, NQO1, NR1D1, NR1D2, NR1H2,
NRDE2, NRG4, NSF, NSFL1C, NSMAF, NSUN4, NT5C2, NT5C3B, NUBP2, NUDT14, NUDT15, NUFIP2, NUMBL, NUP153, NUP205, NUP35, NUP54, NUP88, OAS3, OCIAD1, ODR4, OGFOD3, ORMDL1, OSBPL1A, OSGIN1,
OXA1L, P4HTM, PA2G4, PABPC4, PABPN1, PAFAH1B1, PAICS, PAK1IP1, PANX2, PARP12, PARP14, PARP3, PARP4, PARVA, PATZ1, PBDC1, PBX2, PCBD1, PCCB, PCDHB16, PCDHGB2, PCF11, PCGF3, PCGF6, PCYT1A,
PDAP1, PDCD2, PDCD2L, PDCD6IP, PDCD7, PDCL3, PDHB, PDIK1L, PDSS2, PDXDC1, PEA15, PELO, PELP1, PEMT, PEX14, PFDN1, PFN1, PFN2, PGAM5, PGGT1B, PHF11, PHF19, PHF5A, PHKA1, PHKB,
PHLDA3, PHTF1, PIAS4, PIGU, PIGW, PIR, PITPNA, PITPNB, PKN2, PLAA, PLAGL1, PLEKHA3, PLOD3, PLP2, PLPP2, PLPP5, PLS3, PMEPA1, PMF1-BGLAP, PNKD, PNN, PNO1, POC5, POGK, POLE3,
POLE4, POLR1G, POLR3C, POMGNT1, POMT1, POPDC3, PPM1F, PPP1R14B, PPP1R15A, PPP2R1B, PPP4R1, PPP4R3A, PPP5C, PPRC1, PPT1, PQBP1, PRDX5, PRKAR1B, PRMT2, PRMT3, PRMT5, PRNP, PROCR, PRR19, PSAT1,
PSMA1, PSMA2, PSMA3, PSMA7, PSMB2, PSMB3, PSMB5, PSMB6, PSMB7, PSMC1, PSMC2, PSMC3, PSMC4, PSMC5, PSMC6, PSMD1, PSMD11, PSMD12, PSMD14, PSMD4, PSMD5, PSMD6, PSMD7, PSMD8, PSME3,
PTBP2, PTDSS1, PTGES3, PTPN9, PTPRA, PTRHD1, PUDP, PVR, PWP1, PXDC1, PYGL, PYROXD1, QSOX2, QTGAL, QTRT2, RAB11FIP2, RAB14, RAB3GAP1, RAB43, RAB8A, RABEPK, RABGGTA, RAD23A, RAD23B, RAD51D,
RAD54L2, RAN, RAP1GAP2, RBCK1, RBM22, RBM26, RBM28, RBM39, RBM8A, RBMX, RBX1, RCC1, RCC1L, RCHY1, RCN1, RDH10, RDH11, REEP3, REEP5, REX1BD, REXO2, RFFL, RFK, RGS19, RHBDD3,
RIN3, RIPK1, RNASE3, RNASEH1, RNF103-CHMP3, RNF138, RNF14, RNPEPL1, RPN1, RPN2, RPP21, RPS6KA4, RPTOR, RRM1, RRN3, RRP12, RRP15, RTCA, RTN4, RUSC2, RXRA, RXYLT1, RYK, S100A10, S100A11,
SACK1B, SACK1G, SACK1H, SATB2, SCAMP4, SCARA3, SCARB1, SCRN1, SDC4, SDCBP2, SDF4, SDR42E1, SEC14L3, SEC24A, SEC61A1, SEL1L3, SEM1, SENP6, SEPTIN7, SERF1B, SERPINB5, SERPINH1, SETD2, SETD7, SF3A1,
SF3A3, SFTPA2, SFXN1, SFXN4, SFXN5, SGCB, SGMS2, SH2D4A, SH3GLB1, SH3TC2, SHISA5, SHLD2, SIRPA, SKIL, SLC10A7, SLC12A8, SLC16A1, SLC16A14, SLC18B1, SLC19A1, SLC20A1, SLC25A13, SLC25A19, SLC25A22, SLC25A46,
SLC26A8, SLC29A1, SLC30A6, SLC35D1, SLC35F2, SLC36A4, SLC37A1, SLC38A1, SLC38A5, SLC38A6, SLC39A1, SLC3A2, SLC43A3, SLC5A6, SLC66A1, SLC7A11, SLC7A5, SLC7A6, SLC9B2, SLC9D1, SMAD1, SMAGP, SMARCAD1, SMARCB1, SMARCE1,
SMG5, SMG9, SMIM13, SMIM15, SMIM44, SMIM7, SMNDC1, SMPDL3A, SMYD2, SMYD5, SNAPC5, SNCG, SNRNP40, SNRPA1, SNRPF, SNU13, SNX10, SNX12, SNX3, SNX5, SNX9, SOCS3, SOD1, SORBS3, SORD,
SP100, SP140L, SPAG7, SPAST, SPATS2L, SPCS3, SPINDOC, SPPL2A, SPRYD7, SQSTM1, SRC, SRMS, SRP72, SRPRA, SRPRB, SRSF1, SRSF6, SRSF7, SRSF8, SRXN1, SSBP1, SSR1, ST20-MTHFS, ST7L, STARD3NL,
STAT6, STBD1, STK11IP, STK39, STK40, STMP1, STRIP1, STRN4, STT3A, SUGT1, SUPT16H, SUPT7L, SUPV3L1, SYNCRIP, SYTL3, SZRD1, TACC2, TACO1, TACR1, TAF13, TAF1A, TAF9, TAPBP, TARBP2, TARS1,
TATDN1, TAX1BP3, TBC1D14, TBC1D30, TBC1D5, TBK1, TBL1X, TBL2, TBX18, TCP1, TCTA, TDP2, TEAD4, TEN1, TEX10, TFAP2E, TFAP4, TFCP2, TFDP1, TFE3, TFR2, TFRC, TGFBRAP1, THADA, THAP4,
THOP1, THUMPD3, TIAL1, TIMCC, TIMM21, TIMM44, TIRAP, TLCD3A, TLE5, TLK2, TLR6, TM4SF18, TM4SF19, TM9SF1, TM9SF3, TM9SF4, TMBIM1, TMCO4, TMED1, TMED4, TMED5, TMEM101, TMEM109, TMEM143, TMEM167B,
TMEM201, TMEM242, TMEM43, TMEM62, TMEM64, TMEM87A, TMEM9B, TMX2, TMX3, TNFAIP2, TNFRSF10A, TNFRSF10B, TNFRSF12A, TNFRSF1A, TNIP2, TNK1, TNPO1, TOB2, TOE1, TOMM40, TOMM40L, TOMM5, TOMM6, TOMM70, TOPORS,
TOR1A, TOR1AIP1, TOR3A, TOR4A, TP53I3, TPD52L2, TPM4, TRA2B, TRAF3, TRIB3, TRIM14, TRIM16, TRIM44, TRIM47, TRIM7, TRIP12, TRIP13, TRIP6, TRMT2B, TRMU, TRNAU1AP, TRPM2, TRUB1, TSEN2, TSR1,
TTC12, TTC27, TTC39A, TTLL12, TTLL4, TTLL7, TUBB, TUBB6, TUBGCP3, TVP23B, TWF1, TWNK, TXNDC11, TXNDC15, TXNDC5, TXNL1, TXNRD1, TYMS, TYRO3, TYW3, U2AF2, UBASH3B, UBC, UBE2A, UBE2D1,
UBE2E1, UBE2G1, UBE2J1, UBE2K, UBE2Z, UBE3A, UBE3C, UBIAD1, UBL4A, UBQLN1, UBQLN2, UBQLN4, UBR3, UBTF, UBXN4, UBXN8, UCK2, UFC1, UFM1, UGDH, UNC50, UNG, UNKL, UQCC1, URGCP,
USF1, USP12, USP14, USP21, USP3, USP32, USP4, USP40, USP47, USP5, USP7, UTP11, UTP20, UTP4, UTP6, VAPB, VCF1, VCP, VDAC1, VEZT, VPS25, VPS33A, VPS35L, VPS36, VPS52,
VPS54, VPS72, VRK2, VWA7, VWDE, WDR1, WDR11, WDR13, WDR3, WDR36, WDR5, WDR6, WDR72, WDR73, WDR74, WDR77, WDR82, WFDC3, WNT10B, WSB2, XBP1, XIAP, XPO4, XPO5, XPO7,
XPOT, XRCC5, YAP1, YARS1, YARS2, YBX3, YJU2, YME1L1, YOD1, YRDC, YWHAH, YWHAZ, ZBED3, ZBTB1, ZBTB2, ZBTB7B, ZC3H15, ZC3H7B, ZC3HAV1, ZCCHC4, ZDHHC4, ZDHHC7, ZDHHC8, ZFAND2A, ZFP91,
ZKSCAN8, ZMPSTE24, ZMYND11, ZNF24, ZNF282, ZNF296, ZNF326, ZNF384, ZNF385B, ZNF644, ZNF655, ZNF689, ZNF777, ZPR1, ZYX

Study: GSE57871
